Organism: Homo sapiens
Source: Enrichr library LINCS L1000 Chem Pert
Set type: genes differentially expressed after treatment with a drug or compound
Resource: https://clue.io/

Up-regulated or higher (46):
ADH5, AGGF1, AGPAT1, ANAPC5, AOX1, AP3S2, APEX1, BMAL1, BTNL2, C11orf71, CASP6, CCT8L2, CDC14A, CDC42BPA, CDK10, CHST2, COIL, COPZ2, DLEC1, DMP1, DNAJC4, DNAJC6, DOCK9, DPY19L2P2, EIF2AK1,
FEV, GBE1, GLO1, GTSE1, HACL2, HBS1L, IGSF9B, KNOP1, MMP1, NRIP3, NUP85, PHKB, PRCP, PRR15L, PTGDR, PTPRF, RASGRF1, REG1CP, SLC5A6, SNX6, TRIB3

Down-regulated or lower (43):
- CBFA2T2 (CBFA2/RUNX1 partner transcriptional co-repressor 2)
- TRAPPC14 (trafficking protein particle complex subunit 14)
- ARHGEF3 (Rho guanine nucleotide exchange factor 3)
- ELAVL4 (ELAV like RNA binding protein 4)
- LMF2 (lipase maturation factor 2)
- SEC23A (SEC23 homolog A, COPII component)
- ATP2B2 (ATPase plasma membrane Ca2+ transporting 2)
- FAM13C (family with sequence similarity 13 member C)
- TSPAN3 (tetraspanin 3)
- KARS1 (lysyl-tRNA synthetase 1)
- HLF (HLF transcription factor, PAR bZIP family member)
- KDM3A (lysine demethylase 3A)
- DLK2 (delta like non-canonical Notch ligand 2)
- OTUB1 (OTU deubiquitinase, ubiquitin aldehyde binding 1)
- IDH2 (isocitrate dehydrogenase (NADP(+)) 2)
- ASB4 (ankyrin repeat and SOCS box containing 4)
- FGA (fibrinogen alpha chain)
- FAM120A (family with sequence similarity 120 member A)
- ARHGAP26 (Rho GTPase activating protein 26)
- FZD7 (frizzled class receptor 7)
- APMAP (adipocyte plasma membrane associated protein)
- ITGA8 (integrin subunit alpha 8)
- TFCP2 (transcription factor CP2)
- FERMT2 (FERM domain containing kindlin 2)
- CCL18 (C-C motif chemokine ligand 18)
- C14orf93 (chromosome 14 open reading frame 93)
- FOS (Fos proto-oncogene, AP-1 transcription factor subunit)
- GOLGA2 (golgin A2)
- BCAR3 (BCAR3 adaptor protein, NSP family member)
- RPS6 (ribosomal protein S6)
- CNOT8 (CCR4-NOT transcription complex subunit 8)
- CD320 (CD320 molecule)
- GMDS (GDP-mannose 4,6-dehydratase)
- B9D1 (B9 domain containing 1)
- ASS1 (argininosuccinate synthase 1)
- PSME1 (proteasome activator subunit 1)
- TSC22D3 (TSC22 domain family member 3)
- DHX29 (DExH-box helicase 29)
- GABRA4 (gamma-aminobutyric acid type A receptor subunit alpha4)
- TARBP1 (tRNA guanosine 2 -O-methyltransferase TARBP1)
- TBC1D1 (TBC1 domain family member 1)
- TMEM268 (transmembrane protein 268)
- HUS1 (HUS1 checkpoint clamp component)

Set: CPC005 PC3 6H-calyculin a-10.0
